Organism: Homo sapiens
Source: Harmonizome dataset CM4AI KOLF21J CRISPRi Gene Perturbation Atlas
Set type: gene perturbation
Association: gene-gene perturbation associations by differential expression of gene A following perturbation of gene B
Measurement: gene expression by RNA-seq

Increased expression (255):
SLC26A9, OLIG1, RSPO3, ADH1B, FABP4, GYPB, SFTPC, PTGER1, SLC28A3, HBZ, NAA11, KCNJ9, FOXR1, ASPDH, SPINK4, CX3CL1, NXPH4, GLUD2, NDST4, PON1, PCDHB6, SSTR1, CNTNAP4, TMC2, SP5,
MNX1, ZNF648, ANGPTL3, ZPLD1, GREM1, ADRA1B, LYZL4, TMPRSS12, SLC51B, ITPKA, HIGD1C, NRSN1, RPEL1, LUZP1, CHRNB2, NMUR1, GPAT2, TBX18, TDO2, STEAP4, TMEM132C, NR2F1, DEFB134, SCGN, EZHIP,
FMOD, BDKRB2, SRPK3, MYEOV, TTR, RTL1, GATA6, KL, VCX3A, ATP2B3, SRGN, OR2T8, CBY2, CHCT1, DIPK2B, TASL, CCN5, PLAAT4, PNMA8B, GIPC3, CXCL13, MGAT4D, GJD2, C6orf118, OR2A1,
PRKAG3, PRB1, TBX21, RNF151, PLVAP, SRL, LAPTM5, CD93, SLC6A4, LIPF, RAB44, APOBEC4, DNASE2B, LRIT3, LIX1, GAST, NXPE2, TRIM60, PCDHB11, PRB2, MTNR1B, ZSCAN5B, CLRN2, AGXT2, CCDC185,
COX7B2, MUC16, SERPINA5, VWA3A, TEKT5, CEP112, KLK15, ART1, XK, PCDHGA3, CYP2A6, HDGFL1, KLHL41, F2RL3, SERINC4, KCNF1, CLEC4D, MAB21L2, RANBP3L, SIRPG, CHRNA2, TBX1, GPR150, POU4F3, POU4F1,
IL27, PLA2G5, TMEM255A, ZPBP, BTG4, GALNTL5, ERVV-2, NYX, PSG8, HLA-DQA1, CHIT1, VSTM1, IL9R, FGB, CRYBA1, ZC3H12D, PRH2, PGR, RAD9B, DBX2, PRSS55, C18orf63, KCNC2, ZNF541, KRT17,
SYNE3, MRGPRE, CLPS, CMTM5, MMP3, APOF, ALAS2, TMEM132E, FBXO39, ARR3, CST1, LDHAL6A, CHID1, SLC13A3, SLC25A41, NUDT6, MTIF2, ZC3HAV1L, ZNF775, PPP3R1, GTF2I, TMEM39B, EML6, ZNF280C, TMEM215,
SERTAD1, EYA4, CUTC, ERLIN2, ZNF92, ELAPOR1, BRAT1, BAHD1, IPO9, TAGLN, ABCG5, WDR41, CRLF1, KPNB1, ACAT1, RB1CC1, OR2A5, IER5L, SHOX, CNR2, LRP8, CYP20A1, FASTK, SLC16A13, IMMT,
SLC25A11, LARP1B, HYI, PI4KB, ANP32E, GJD3, CNOT7, TSLP, CYP2J2, ANXA3, HSPB6, ITPA, PNLDC1, ZNF367, FNDC1, PTPN22, ATP6V0A2, STAB1, FAM167B, RTP1, CDK20, GPR19, HAUS1, RILPL2, FMO4,
PPAT, IFRD2, MOB4, DOCK6, MCUR1, LYPLA2, MAD2L1, TRNAU1AP, IRGQ, RHOD, CREB3, ZFP2, RGS17, SEMA6B, IP6K1, ZNF233, RAP1GAP2, UNKL, TTC5, ATL3, FYTTD1, TMTC1, SYT14, PCBP2, SLC45A1,
IFT74, E2F4, TBC1D17, KBTBD7, KLHL5

Decreased expression (141):
- PRSS22 (serine protease 22)
- DDX4 (DEAD-box helicase 4)
- AOC3 (amine oxidase copper containing 3)
- NTSR1 (neurotensin receptor 1)
- APOBEC3H (apolipoprotein B mRNA editing enzyme catalytic subunit 3H)
- CYSRT1 (cysteine rich tail 1)
- NHLRC1 (NHL repeat containing E3 ubiquitin protein ligase 1)
- ADAT3 (adenosine deaminase tRNA specific 3)
- GAPDHS (glyceraldehyde-3-phosphate dehydrogenase, spermatogenic)
- HSD17B13 (hydroxysteroid 17-beta dehydrogenase 13)
- LGALS7B (galectin 7B)
- TPTE (transmembrane phosphatase with tensin homology)
- AMER2 (APC membrane recruitment protein 2)
- FXYD2 (FXYD domain containing ion transport regulator 2)
- KRTAP13-4 (keratin associated protein 13-4)
- CDKN2A (cyclin dependent kinase inhibitor 2A)
- NR4A3 (nuclear receptor subfamily 4 group A member 3)
- SLC22A6 (solute carrier family 22 member 6)
- DNAH3 (dynein axonemal heavy chain 3)
- AVP (arginine vasopressin)
- DIO1 (iodothyronine deiodinase 1)
- MMP21 (matrix metallopeptidase 21)
- TMPRSS3 (transmembrane serine protease 3)
- CXCR4 (C-X-C motif chemokine receptor 4)
- LCN1 (lipocalin 1)
- CPED1 (cadherin like and PC-esterase domain containing 1)
- NAGS (N-acetylglutamate synthase)
- SDS (serine dehydratase)
- CYP3A43 (cytochrome P450 family 3 subfamily A member 43)
- PFN4 (profilin family member 4)
- GPR149 (G protein-coupled receptor 149)
- AGTR1 (angiotensin II receptor type 1)
- PATL2 (PAT1 homolog 2)
- PDE11A (phosphodiesterase 11A)
- CCDC178 (coiled-coil domain containing 178)
- GCNT3 (glucosaminyl (N-acetyl) transferase 3, mucin type)
- NFE2L1 (NFE2 like bZIP transcription factor 1)
- FLI1 (Fli-1 proto-oncogene, ETS transcription factor)
- C11orf86 (chromosome 11 open reading frame 86)
- TREH (trehalase)
- SPRR2F (small proline rich protein 2F)
- ZNF611 (zinc finger protein 611)
- KRTDAP (keratinocyte differentiation associated protein)
- LIME1 (Lck interacting transmembrane adaptor 1)
- C1orf146 (chromosome 1 open reading frame 146)
- GUCY2D (guanylate cyclase 2D, retinal)
- POSTN (periostin)
- ITGA11 (integrin subunit alpha 11)
- PCDHGB7 (protocadherin gamma subfamily B, 7)
- NOC2L (NOC2 like nucleolar associated transcriptional repressor)
- SLC7A1 (solute carrier family 7 member 1)
- ERICH1 (glutamate rich 1)
- ITGA4 (integrin subunit alpha 4)
- MRPL38 (mitochondrial ribosomal protein L38)
- RAB40A (RAB40A, member RAS oncogene family)
- LRRC28 (leucine rich repeat containing 28)
- SPRY1 (sprouty RTK signaling antagonist 1)
- TOX (thymocyte selection associated high mobility group box)
- MYO18A (myosin XVIIIA)
- UTP11 (UTP11 small subunit processome component)
- SLC7A7 (solute carrier family 7 member 7)
- CACNA1G (calcium voltage-gated channel subunit alpha1 G)
- CMTM1 (CKLF like MARVEL transmembrane domain containing 1)
- OTOGL (otogelin like)
- ABCC5 (ATP binding cassette subfamily C member 5)
- CTF1 (cardiotrophin 1)
- BGN (biglycan)
- INHBA (inhibin subunit beta A)
- SIX3 (SIX homeobox 3)
- FYB2 (FYN binding protein 2)
- GRM2 (glutamate metabotropic receptor 2)
- LDB3 (LIM domain binding 3)
- KLF9 (KLF transcription factor 9)
- APOBEC3G (apolipoprotein B mRNA editing enzyme catalytic subunit 3G)
- KATNAL1 (katanin catalytic subunit A1 like 1)
- DCTN2 (dynactin subunit 2)
- NCOA5 (nuclear receptor coactivator 5)
- HIGD1B (HIG1 hypoxia inducible domain family member 1B)
- RDH16 (retinol dehydrogenase 16)
- RNASEL (ribonuclease L)
- ZNF358 (zinc finger protein 358)
- GFRA1 (GDNF family receptor alpha 1)
- TMC4 (transmembrane channel like 4)
- NEK3 (NIMA related kinase 3)
- STAT2 (signal transducer and activator of transcription 2)
- NEURL1 (neuralized E3 ubiquitin protein ligase 1)
- H3C1 (H3 clustered histone 1)
- ZNF461 (zinc finger protein 461)
- PCDH19 (protocadherin 19)
- C20orf203 (chromosome 20 open reading frame 203)
- PROKR2 (prokineticin receptor 2)
- ENO2 (enolase 2)
- SUV39H1 (SUV39H1 histone lysine methyltransferase)
- AGTPBP1 (ATP/GTP binding carboxypeptidase 1)
- CRNKL1 (crooked neck pre-mRNA splicing factor 1)
- COPE (coat protein complex I subunit epsilon)
- GRHL3 (grainyhead like transcription factor 3)
- GPRC5C (G protein-coupled receptor class C group 5 member C)
- PADI3 (peptidyl arginine deiminase 3)
- CYB5R5 (cytochrome b5 reductase 5 (putative))
- FGF20 (fibroblast growth factor 20)
- SELENOO (selenoprotein O)
- CYFIP2 (cytoplasmic FMR1 interacting protein 2)
- CA12 (carbonic anhydrase 12)
- OPN3 (opsin 3)
- TRIM34 (tripartite motif containing 34)
- KCNN3 (potassium calcium-activated channel subfamily N member 3)
- ELF2 (E74 like ETS transcription factor 2)
- UBE2E2 (ubiquitin conjugating enzyme E2 E2)
- EGR1 (early growth response 1)
- CYP2A13 (cytochrome P450 family 2 subfamily A member 13)
- WSB2 (WD repeat and SOCS box containing 2)
- ARL17A (ARF like GTPase 17A)
- CTPS1 (CTP synthase 1)
- GRSF1 (G-rich RNA sequence binding factor 1)
- TMCO4 (transmembrane and coiled-coil domains 4)
- GPR155 (G protein-coupled receptor 155)
- PIWIL4 (piwi like RNA-mediated gene silencing 4)
- JUND (JunD proto-oncogene, AP-1 transcription factor subunit)
- CSTF3 (cleavage stimulation factor subunit 3)
- GGCX (gamma-glutamyl carboxylase)
- MIS18A (MIS18 kinetochore protein A)
- CUL7 (cullin 7)
- HERPUD2 (HERPUD family member 2)
- PKD2L2 (polycystin 2 like 2, transient receptor potential cation channel)
- CA14 (carbonic anhydrase 14)
- SLC44A2 (solute carrier family 44 member 2 (CTL2 blood group))
- NECTIN2 (nectin cell adhesion molecule 2)
- ARL15 (ARF like GTPase 15)
- TAPT1 (transmembrane anterior posterior transformation 1)
- NOP10 (NOP10 ribonucleoprotein)
- EIF4G3 (eukaryotic translation initiation factor 4 gamma 3)
- PNKP (polynucleotide kinase 3'-phosphatase)
- ADGRG5 (adhesion G protein-coupled receptor G5)
- CACNA2D1 (calcium voltage-gated channel auxiliary subunit alpha2delta 1)
- NMNAT1 (nicotinamide nucleotide adenylyltransferase 1)
- PRSS23 (serine protease 23)
- LRFN2 (leucine rich repeat and fibronectin type III domain containing 2)
- RHBDL1 (rhomboid like 1)
- ZDHHC6 (zDHHC palmitoyltransferase 6)
- EML4 (EMAP like 4)

Set: MPP2
membrane protein, palmitoylated 2 (MAGUK p55 subfamily member 2). Palmitoylated membrane protein 2 is a member of a family of membrane-associated proteins termed MAGUKs (membrane-associated guanylate kinase homologs). MAGUKs interact with the cytoskeleton and regulate cell proliferation, signaling pathways, and intracellular junctions. Palmitoylated membrane protein 2 contains a conserved sequence, called the SH3 (src homology 3) motif, found in several other proteins that associate with the cytoskeleton and are suspected to play important roles in signal transduction. [provided by RefSeq, Jul 2008] (NCBI Entrez Gene Database, 4355)
